# CPC004 HA1E 24H-tacrolimus-10.0

Organism: Homo sapiens
Source: Enrichr library LINCS L1000 Chem Pert
Set type: genes differentially expressed after treatment with a drug or compound
Resource: https://clue.io/

Up-regulated or higher (39):
KHDRBS3, LDB3, ATP2A3, PROM1, TRPM3, KRT5, PIGH, ADH5, RENBP, CCDC30, ATP6V0C, ASCL1, NALF2, PRY, DNAJC9, TJAP1, HDAC6, MAB21L1, CIB2, IPO9, PPP1R7, CRY2, APOE, NUP188, ALDH18A1,
CCDC81, NQO2, WDR26, KAZALD1, CA4, KAT7, AOX1, CHPF2, ABCD3, ZNF232, BAHCC1, APOBEC3G, P2RY2, MFNG

Down-regulated or lower (30):
ZNF862, LHX1, BLMH, CST8, XBP1, DSG2, CRK, IKBKB, GFPT1, GNB5, CHRDL1, BEX4, GRK6, CBFA2T2, ADCY2, CNPY3, PIK3C2B, TIPARP, RPL39L, TARBP1, GYG2, ASIC2, VAMP3, CLTA, DICER1,
CYP3A43, NOTCH1, CCL18, P4HA2, CLDN7
